Remodeling Inactivates Neural Coding GSE83253 2
Mus musculus, Enrichr library RNAseq Automatic GEO Signatures Mouse

Study: GSE83253
Set type: genes differentially expressed between conditions of a GEO RNA-seq study

Up-regulated or higher (250):
Tsc22d4, Pet100, Shf, Msi1, Kcnc3, Klhdc8b, Pou3f3, Agbl5, Adnp, Btg1, Maz, Pvalb, Rsrp1, Slc2a4, Marchf9, Ctdsp1, mt-Nd5, GM26602, Kdm6b, Cntfr, Sod3, Ptms, Cdc42ep2, Timm17b, Slc6a8,
Scrt1, Vps37d, Ache, 1700037C18Rik, mt-Atp8, Mdk, Pbx2, Jund, Zyx, Lpcat4, Glmp, Gm10076, Rarg, Arl8a, Grin2d, Klf16, H1f10, Trnp1, Ppp1r14b, Samd1, Apcdd1, Nrep, Cystm1, Prr36, Dazap1,
Bcl9, Gsk3a, Prrt2, Cyp46a1, Ssbp4, Hrh3, Grem1, Arf5, Hook2, Tmem259, Pex19, Tle2, BC029722, Synb, Phf1, Tspan31, Slc29a3, Tle5, Churc1, Med25, Atxn2l, Nova2, Irak1, Fam219a, Brsk1,
Nckap5l, Eif4a1, Odad4, Slc50a1, Erg28, Mmachc, Mbd6, Pcgf2, Tcf7l1, Cd248, mt-Nd6, Iqsec2, Insyn1, Wsb1, Pigz, Rgs3, Selenow, Gm12669, Hnrnpul1, Wiz, Pdlim7, Slc25a23, Vegfb, Efnb3, Hnrnpa0,
Nherf1, Khsrp, Ccdc24, Mlf2, Lypla2, Nxph4, St6galnac6, Dennd1a, Gm45234, Sorbs3, Kctd17, Plppr2, Zbed3, Slc22a17, Gpr137, Nme7, Cfl1, Ubald1, Smco1, Fau, Camk2n1, Guf1, Rab4b, Dact3, Ddr1,
Nosip, Camk2n2, Lage3, Neurod2, Reep6, Sf3a2, Efcab15, Phlda1, Arhgap33, Zfp512b, Hcfc1r1, Hspb6, Cdk5r2, Krtcap2, Gpr62, Plekhh3, Scrt2, Rcor2, Lmtk3, Zfp385a, Gm13889, Elavl3, Ca11, Nrarp, Kifc2,
Muc3a, Sema6c, Gm28661, Urm1, Pou3f1, Dbp, Tma7, mt-Cytb, Prr12, Syt3, Bak1, Pcdhga8, Tbkbp1, Fbrs, Ctdnep1, Sp5, Vstm2l, Angel1, Mnt, Ier5l, Ufd1, Rab34, Sox12, B630019K06Rik, Gng3,
Srf, Mpdu1, Gm8956, mt-Nd4, Acsf2, Borcs7, Atp5mc2, Cacng7, Zfp414, Pou2f2, Scand1, Syn1, Epn3, Shank1, Nhsl3, Mcrip1, Shisa7, Pabpn1, Erf, Zfp385c, Rhbdl1, Bcl9l, Kdelr1, Polr2a, Atxn7l3,
Gm16459, Zkscan2, Rfng, Vps37c, Ccnk, Sox10, Col27a1, Zfp687, Shisa5, Nfic, Aspscr1, Zfp36l1, Psenen, Tfg, Igf2, Tlcd3b, Tmem145, Bloc1s3, Tmem121b, Csk, Epn1, Rnf10, Wbp2, B4galt2, Atp6-ps,
Cygb, Atf5, Dlg4, Dpm1, Mplkip, Slc25a35, Samd10, Parn, Cnih2, Rtl8a, Gm21988, Hdac7, Agap2, Lrfn1, Emc10, Cirbp, Tnfsf12, Sirt2, Plscr3, Marcksl1, Zfp362, Marcks, Pianp, H1f0, Efna2

Down-regulated or lower (250):
2610005L07Rik 6430548M08Rik A3galt2 Acot7 Adamts20 Adcy9 Adipor2 Afdn Aff1 Aff4 Ago2 Ahnak Ahsa1 Alms1-ps1 Ankrd26 Ap2m1-ps Ap3d1 Arhgef10 Arid5b Arl3 Atg2b Banp Bcl6 Bicd2 Ccdc93
Cct3 Cct5 Cct7 Cdk17 Cemip Chmp2a Chordc1 Cnksr3 Cnst Creld2 Crim1 Ctnnbl1 Dapk1 Dbi Ddx23 Dhx38 Dio2 Dnajb11 Dnmt1 Dock1 Dpm3 Dusp4 Dync1h1 E4f1 Ecsit
Eif4a-ps4 Eomes Errfi1 Exoc3 F3 Fbxw11 Fem1c Fkbp5 Flii Fosb Frmpd1 Fzd3 Galnt7 Galnt9 Galr2 Gdnf Gm10123 Gm10557 Gm12191 Gm12928 Gm13835 Gm14176 Gm14494 Gm15427 Gm15429
GM20425 Gm20537 Gm20716 Gm21769 Gm2223 Gm28035 Gm4202 GM42416 Gm42857 Gm44790 Gm45062 Gm4617 Gm5763 Gm6483 Gm6863 Gm7887 Gm8797 Gm9938 Gpt2 Grcc10 Hectd1 Herc2 Herpud1 Hnrnph1 Hnrnpm
Homer1 Hsp90ab1 Hspa1a Hspa1b Hspa4l Hspa5 Hspa8 Hspe1 Hsph1 Htra1 Hycc2 Hyou1 Ifrd1 Ift172 Inpp4b Irak2 Itpk1 Itpr1 Kbtbd11 Kcnj12 Kctd3 Kdm4b Klf15 Klhl2 Lars2
Lats2 Leo1 Lifr Lonp1 Lrba Lrp1 Lrp6 Lrrk2 Lsm11 Lyst Manf Map2k6 Map3k4 Map4k3 Mcc Mdn1 Mertk Mlec Mpdz Mprip Mrip-ps Mrpl53 Mrps33 Mt1 Mtmr4
Mtrnr2l7 Myh9 Myo10 Myt1l Nbas Ncapd2 Ncoa2 Ncoa3 Ncoa7 Nell2 Net1 Nfil3 Nostrin Nr4a2 Nr4a3 Osbpl8 P4ha1 Pag1 Pcdhgb4 Pcdhgb7 Pdcd11 Pdia4 Pdia6 Pgk1 Plce1
Pld5 Plekhf1 Plxnb2 Polr3e Prdm15 Prkg1 Prr5 Psmc5 Ptpn2 Pum1 Rab11b-ps2 Rab5a Rnf121 Rnf19a Rock2 RP23-325D10.3 RP24-84J11.1 Rpl10 Rpl10a-ps1 Rpl27-ps3 Rpl28-ps1 Rpl37rt Rps12 Rrp12 Ryr1
Safb2 Sart3 Sdc4 Sdf2l1 Sesn1 Sgk1 Sgsm3 Sh3bp5 Sipa1l2 Slc2a1 Slc38a2 Slc5a3 Snapc5 Snx29 St13 Stambp-ps1 Stip1 Stk10 Stk32a Strn Syne2 Tnks2 Tns3 Trio Uba52
Ubr2 Ubr4 Ubtd2 Unc79 Usp10 Usp15 Utrn Vipr2 Vps13d Vwa8 Wdfy3 Xbp1 Zbed6 Zbtb16 Zbtb40 Zbtb41 Zfp180 Zfp236 Zfp612 Zfp7 Zfp715 Zfp869 Zfp966 Zmym1 Znfx1
